Set: CPC006 NCIH2073 6H-as605240-10.0
Species: Homo sapiens
Database: Enrichr library LINCS L1000 Chem Pert
Set type: genes differentially expressed after treatment with a drug or compound
Resource: https://clue.io/

Up-regulated or higher (58):
- ABCE1 (ATP binding cassette subfamily E member 1)
- ACADL (acyl-CoA dehydrogenase long chain)
- ACO2 (aconitase 2)
- ADGRB1 (adhesion G protein-coupled receptor B1)
- ANK1 (ankyrin 1)
- ANK2 (ankyrin 2)
- ANKRD12 (ankyrin repeat domain 12)
- APOBEC3A (apolipoprotein B mRNA editing enzyme catalytic subunit 3A)
- ARID1A (AT-rich interaction domain 1A)
- ARL6IP4 (ARF like GTPase 6 interacting protein 4)
- ATP5MJ (ATP synthase membrane subunit j)
- ATP6V0E1 (ATPase H+ transporting V0 subunit e1)
- ATP6V1E1 (ATPase H+ transporting V1 subunit E1)
- BABAM2 (BRISC and BRCA1 A complex member 2)
- BAX (BCL2 associated X, apoptosis regulator)
- BUB1 (BUB1 mitotic checkpoint serine/threonine kinase)
- C11orf71 (chromosome 11 open reading frame 71)
- C14orf93 (chromosome 14 open reading frame 93)
- C6orf62 (chromosome 6 open reading frame 62)
- CASKIN2 (CASK interacting protein 2)
- CCDC25 (coiled-coil domain containing 25)
- CCDC59 (coiled-coil domain containing 59)
- CCL18 (C-C motif chemokine ligand 18)
- CD81 (CD81 molecule)
- CHCHD7 (coiled-coil-helix-coiled-coil-helix domain containing 7)
- CIB2 (calcium and integrin binding family member 2)
- CLEC16A (C-type lectin domain containing 16A)
- CLN3 (CLN3 lysosomal/endosomal transmembrane protein, battenin)
- COL11A1 (collagen type XI alpha 1 chain)
- COX7C (cytochrome c oxidase subunit 7C)
- CRB1 (crumbs cell polarity complex component 1)
- DDX19A (DEAD-box helicase 19A)
- DNAH3 (dynein axonemal heavy chain 3)
- DSP (desmoplakin)
- EHD1 (EH domain containing 1)
- ELAVL2 (ELAV like RNA binding protein 2)
- ELK1 (ETS transcription factor ELK1)
- ELOC (elongin C)
- EP300 (EP300 lysine acetyltransferase)
- ERBIN (erbb2 interacting protein)
- ERG28 (ergosterol biosynthesis 28 homolog)
- FAH (fumarylacetoacetate hydrolase)
- GSTZ1 (glutathione S-transferase zeta 1)
- H3C11 (H3 clustered histone 11)
- ICA1 (islet cell autoantigen 1)
- ITFG1 (integrin alpha FG-GAP repeat containing 1)
- ITGB5 (integrin subunit beta 5)
- MAPKBP1 (mitogen-activated protein kinase binding protein 1)
- MPC2 (mitochondrial pyruvate carrier 2)
- NALF2 (NALCN channel auxiliary factor 2)
- NR2C2 (nuclear receptor subfamily 2 group C member 2)
- NR2E1 (nuclear receptor subfamily 2 group E member 1)
- PTK2B (protein tyrosine kinase 2 beta)
- RASGRF1 (Ras protein specific guanine nucleotide releasing factor 1)
- RETREG2 (reticulophagy regulator family member 2)
- SDHAF3 (succinate dehydrogenase complex assembly factor 3)
- SLCO5A1 (solute carrier organic anion transporter family member 5A1)
- STXBP1 (syntaxin binding protein 1)

Down-regulated or lower (76):
- CHMP6 (charged multivesicular body protein 6)
- GATA1 (GATA binding protein 1)
- ANAPC5 (anaphase promoting complex subunit 5)
- KIAA0319L (KIAA0319 like)
- APBB2 (amyloid beta precursor protein binding family B member 2)
- EAF2 (ELL associated factor 2)
- RASL10A (RAS like family 10 member A)
- EN1 (engrailed homeobox 1)
- MVB12B (multivesicular body subunit 12B)
- LRBA (LPS responsive beige-like anchor protein)
- CNOT6 (CCR4-NOT transcription complex subunit 6)
- CTNNA1 (catenin alpha 1)
- STX16 (syntaxin 16)
- DYRK1B (dual specificity tyrosine phosphorylation regulated kinase 1B)
- ZXDB (zinc finger X-linked duplicated B)
- PFKL (phosphofructokinase, liver type)
- INO80B (INO80 complex subunit B)
- AQP9 (aquaporin 9)
- NRXN2 (neurexin 2)
- CRIPT (CXXC repeat containing interactor of PDZ3 domain)
- ADAM12 (ADAM metallopeptidase domain 12)
- NPRL3 (NPR3 like, GATOR1 complex subunit)
- CEP135 (centrosomal protein 135)
- IPO9 (importin 9)
- KANSL2 (KAT8 regulatory NSL complex subunit 2)
- MTCL1 (microtubule crosslinking factor 1)
- XBP1 (X-box binding protein 1)
- URI1 (URI1 prefoldin like chaperone)
- ARHGAP33 (Rho GTPase activating protein 33)
- AKR1B1 (aldo-keto reductase family 1 member B)
- BHLHE40 (basic helix-loop-helix family member e40)
- RB1 (RB transcriptional corepressor 1)
- ATP5MG (ATP synthase membrane subunit g)
- PCLAF (PCNA clamp associated factor)
- CHMP1B (charged multivesicular body protein 1B)
- CTRB2 (chymotrypsinogen B2)
- ATP8B2 (ATPase phospholipid transporting 8B2)
- ARHGAP19 (Rho GTPase activating protein 19)
- MYCBP2 (MYC binding protein 2)
- ARHGAP35 (Rho GTPase activating protein 35)
- ABCA6 (ATP binding cassette subfamily A member 6)
- ITGA2B (integrin subunit alpha 2b)
- ABCA5 (ATP binding cassette subfamily A member 5)
- SH3BP5 (SH3 domain binding protein 5)
- GABBR2 (gamma-aminobutyric acid type B receptor subunit 2)
- CA4 (carbonic anhydrase 4)
- FAM149B1 (family with sequence similarity 149 member B1)
- AKAP13 (A-kinase anchoring protein 13)
- PRR16 (proline rich 16)
- CTSZ (cathepsin Z)
- AURKA (aurora kinase A)
- AK2 (adenylate kinase 2)
- PDK3 (pyruvate dehydrogenase kinase 3)
- PPP1CA (protein phosphatase 1 catalytic subunit alpha)
- SOS2 (SOS Ras/Rho guanine nucleotide exchange factor 2)
- IGF2R (insulin like growth factor 2 receptor)
- CDC40 (cell division cycle 40)
- ARHGAP22 (Rho GTPase activating protein 22)
- ADGRE5 (adhesion G protein-coupled receptor E5)
- KNG1 (kininogen 1)
- ERLIN1 (ER lipid raft associated 1)
- DPF2 (double PHD fingers 2)
- DLEC1 (DLEC1 cilia and flagella associated protein)
- SYNRG (synergin gamma)
- PPWD1 (peptidylprolyl isomerase domain and WD repeat containing 1)
- AMACR (alpha-methylacyl-CoA racemase)
- HSPA13 (heat shock protein family A (Hsp70) member 13)
- CPSF7 (cleavage and polyadenylation specific factor 7)
- GLP2R (glucagon like peptide 2 receptor)
- FPGS (folylpolyglutamate synthase)
- KCNK7 (potassium two pore domain channel subfamily K member 7)
- SMYD3 (SET and MYND domain containing 3)
- CYLD (CYLD lysine 63 deubiquitinase)
- ECPAS (Ecm29 proteasome adaptor and scaffold)
- KCNK15 (potassium two pore domain channel subfamily K member 15)
- IGHM (immunoglobulin heavy constant mu)
